# CPC020 A549 6H-vorinostat-10.0

Organism: Homo sapiens
Source: Enrichr library LINCS L1000 Chem Pert
Set type: genes differentially expressed after treatment with a drug or compound
Resource: https://clue.io/

Up-regulated or higher (96):
AKAP17A, APOE, IGSF3, DOCK6, ATAD2, BNIP3, ITSN1, GNAI3, TAF9B, PAGR1, ARHGAP28, DLEC1, CRH, PDE4A, CD27, MXI1, CDC16, ANGEL2, ALAS1, ACTL7A, ADRA1A, DNAH3, CALCRL, DR1, ZC3H7B,
BMP15, APAF1, NPTN, MAP3K4, TAF7L, ZNF821, BCAR3, LHX1, ZNF83, BHMT2, ETV2, APMAP, NOTCH2, CDKN2A, AQP4, CLEC4A, KCNQ1, NUDCD3, NFIB, KRT31, GTF2H3, CA12, IL27RA, NPM1, CA5BP1,
KCNF1, NAXD, CNOT3, FBXO24, CTNNA1, CCNA2, DNASE1L3, NOL3, IFI44L, HEMK1, AKR1C2, ARID4B, RASA1, DLGAP2, CNOT8, BEX4, MSX1, DDX19A, CMPK1, COL4A3, TCF3, DST, BTF3P11, CRISP1, GNAQ,
GHR, ITIH4, CCDC91, CD80, NPY, HSPA1L, COL1A1, CHRDL1, CD163, IL22RA1, CHCHD7, BAP1, CCNA1, RELB, P4HTM, IGHM, ANXA11, ACADL, MELK, ZNF451, NRG1

Down-regulated or lower (85):
- AASDHPPT (aminoadipate-semialdehyde dehydrogenase-phosphopantetheinyl transferase)
- ACSBG1 (acyl-CoA synthetase bubblegum family member 1)
- ADM (adrenomedullin)
- ADRA2B (adrenoceptor alpha 2B)
- AIMP2 (aminoacyl tRNA synthetase complex interacting multifunctional protein 2)
- AKTIP (AKT interacting protein)
- ALDOB (aldolase, fructose-bisphosphate B)
- ANKRD12 (ankyrin repeat domain 12)
- APAF1 (apoptotic peptidase activating factor 1)
- ARL3 (ARF like GTPase 3)
- ASGR1 (asialoglycoprotein receptor 1)
- ATP2C1 (ATPase secretory pathway Ca2+ transporting 1)
- ATP6V0E2 (ATPase H+ transporting V0 subunit e2)
- ATP6V1D (ATPase H+ transporting V1 subunit D)
- ATP9A (ATPase phospholipid transporting 9A)
- B3GALT1 (beta-1,3-galactosyltransferase 1)
- BAHCC1 (BAH domain and coiled-coil containing 1)
- BNC2 (basonuclin zinc finger protein 2)
- C11ORF48
- CACNA1I (calcium voltage-gated channel subunit alpha1 I)
- CALY (calcyon neuron specific vesicular protein)
- CAND1 (cullin associated and neddylation dissociated 1)
- CASKIN2 (CASK interacting protein 2)
- CASP3 (caspase 3)
- CCL5 (C-C motif chemokine ligand 5)
- CD81 (CD81 molecule)
- CDHR1 (cadherin related family member 1)
- CDK5RAP3 (CDK5 regulatory subunit associated protein 3)
- CHD3 (chromodomain helicase DNA binding protein 3)
- CLN3 (CLN3 lysosomal/endosomal transmembrane protein, battenin)
- CRB1 (crumbs cell polarity complex component 1)
- DAXX (death domain associated protein)
- DENR (density regulated re-initiation and release factor)
- DMAC2L (distal membrane arm assembly component 2 like)
- DOCK6 (dedicator of cytokinesis 6)
- EHD1 (EH domain containing 1)
- EIF1AX (eukaryotic translation initiation factor 1A X-linked)
- EML3 (EMAP like 3)
- EP300 (EP300 lysine acetyltransferase)
- EPHB1 (EPH receptor B1)
- EPRS1 (glutamyl-prolyl-tRNA synthetase 1)
- ERGIC3 (ERGIC and golgi 3)
- ERLIN1 (ER lipid raft associated 1)
- FAT1 (FAT atypical cadherin 1)
- FDFT1 (farnesyl-diphosphate farnesyltransferase 1)
- FGA (fibrinogen alpha chain)
- FKBP4 (FKBP prolyl isomerase 4)
- FN1 (fibronectin 1)
- FOXG1 (forkhead box G1)
- FRMPD4 (FERM and PDZ domain containing 4)
- GAPDH (glyceraldehyde-3-phosphate dehydrogenase)
- GJD2 (gap junction protein delta 2)
- GNA11 (G protein subunit alpha 11)
- HEG1 (heart development protein with EGF like domains 1)
- HLA-DMA (major histocompatibility complex, class II, DM alpha)
- HNRNPA3P1 (heterogeneous nuclear ribonucleoprotein A3 pseudogene 1)
- IFNGR1 (interferon gamma receptor 1)
- ILK (integrin linked kinase)
- JMJD6 (jumonji domain containing 6, arginine demethylase and lysine hydroxylase)
- JPT2 (Jupiter microtubule associated homolog 2)
- KCND3 (potassium voltage-gated channel subfamily D member 3)
- KLF2 (KLF transcription factor 2)
- LYRM1 (LYR motif containing 1)
- METTL4 (methyltransferase 4, N6-adenosine)
- NIPSNAP1 (nipsnap homolog 1)
- NOC2L (NOC2 like nucleolar associated transcriptional repressor)
- NOSIP (nitric oxide synthase interacting protein)
- PRKAR1B (protein kinase cAMP-dependent type I regulatory subunit beta)
- PRR15L (proline rich 15 like)
- PUS7L (pseudouridine synthase 7 like)
- RAC2 (Rac family small GTPase 2)
- RECK (reversion inducing cysteine rich protein with kazal motifs)
- RFC2 (replication factor C subunit 2)
- RFX5 (regulatory factor X5)
- RPAP1 (RNA polymerase II associated protein 1)
- SGF29 (SAGA complex associated factor 29)
- SH3BP5 (SH3 domain binding protein 5)
- TMCO1 (transmembrane and coiled-coil domains 1)
- TMEM258 (transmembrane protein 258)
- TSKU (tsukushi, small leucine rich proteoglycan)
- TSPAN4 (tetraspanin 4)
- TUBB6 (tubulin beta 6 class V)
- USP14 (ubiquitin specific peptidase 14)
- XBP1 (X-box binding protein 1)
- ZNF148 (zinc finger protein 148)
